# CPC006 HA1E 6H-vx-680-10.0

Organism: Homo sapiens
Source: Enrichr library LINCS L1000 Chem Pert
Set type: genes differentially expressed after treatment with a drug or compound
Resource: https://clue.io/

Up-regulated or higher (57):
ABI2 ANKRD27 ARHGDIB ARMC8 ASRGL1 BTN3A1 C2CD5 CALU CAPN10 CCNA2 CCND2 CD47 CEP104 CNPY3 COQ8A CYP1A2 DCAF11 EI24 EID1 EPHB2 EPS8 EXT1 GPATCH3 HGF IGFALS
INTS9 KAT8 KIF22 KIR3DL1 LINC03124 MAP2K2 MEIS3P1 MT1G MTMR7 NBR1 NCR3 NOX4 NPAS1 NPBWR2 NR0B1 NR0B2 NR2F6 OXCT1 PATJ PHC1 PLGRKT PMP22 PNLIPRP2 PPFIBP2 PPIA
PTMA RPN1 SNCA ST3GAL6 TCP11L1 TG ZNF821

Down-regulated or lower (73):
- ABHD2 (abhydrolase domain containing 2, acylglycerol lipase)
- ABHD5 (abhydrolase domain containing 5, lysophosphatidic acid acyltransferase)
- ADAMTS7 (ADAM metallopeptidase with thrombospondin type 1 motif 7)
- AKR1B1 (aldo-keto reductase family 1 member B)
- ALX3 (ALX homeobox 3)
- AMACR (alpha-methylacyl-CoA racemase)
- ANGPTL2 (angiopoietin like 2)
- ANKRA2 (ankyrin repeat family A member 2)
- AP1M2 (adaptor related protein complex 1 subunit mu 2)
- APMAP (adipocyte plasma membrane associated protein)
- AQP1 (aquaporin 1 (Colton blood group))
- ARHGAP25 (Rho GTPase activating protein 25)
- ARID5B (AT-rich interaction domain 5B)
- ARL4D (ARF like GTPase 4D)
- ASAP3 (ArfGAP with SH3 domain, ankyrin repeat and PH domain 3)
- ASIC2 (acid sensing ion channel subunit 2)
- ATP2B3 (ATPase plasma membrane Ca2+ transporting 3)
- BCAT1 (branched chain amino acid transaminase 1)
- BHLHE40 (basic helix-loop-helix family member e40)
- C2 (complement C2)
- CA4 (carbonic anhydrase 4)
- CACNB1 (calcium voltage-gated channel auxiliary subunit beta 1)
- CALM1 (calmodulin 1)
- CARMIL1 (capping protein regulator and myosin 1 linker 1)
- CCL18 (C-C motif chemokine ligand 18)
- CCL5 (C-C motif chemokine ligand 5)
- CCR9 (C-C motif chemokine receptor 9)
- CDC14B (cell division cycle 14B)
- CDC40 (cell division cycle 40)
- CEP85 (centrosomal protein 85)
- CHMP1B (charged multivesicular body protein 1B)
- CHMP6 (charged multivesicular body protein 6)
- CNPY2 (canopy FGF signaling regulator 2)
- CPNE6 (copine 6)
- CTNNA1 (catenin alpha 1)
- DLGAP4 (DLG associated protein 4)
- DNAH17 (dynein axonemal heavy chain 17)
- DPYSL3 (dihydropyrimidinase like 3)
- DRAM1 (DNA damage regulated autophagy modulator 1)
- ECD (ecdysoneless cell cycle regulator)
- EGFL6 (EGF like domain multiple 6)
- EHMT1 (euchromatic histone lysine methyltransferase 1)
- EIF4E (eukaryotic translation initiation factor 4E)
- EIF4E2 (eukaryotic translation initiation factor 4E family member 2)
- FAM149B1 (family with sequence similarity 149 member B1)
- FBXO11 (F-box protein 11)
- FGF5 (fibroblast growth factor 5)
- FKBP4 (FKBP prolyl isomerase 4)
- FOXO1 (forkhead box O1)
- GTF2E2 (general transcription factor IIE subunit 2)
- GYS1 (glycogen synthase 1)
- HADHA (hydroxyacyl-CoA dehydrogenase trifunctional multienzyme complex subunit alpha)
- HCN2 (hyperpolarization activated cyclic nucleotide gated potassium and sodium channel 2)
- HDAC6 (histone deacetylase 6)
- HINT1 (histidine triad nucleotide binding protein 1)
- HLA-DMA (major histocompatibility complex, class II, DM alpha)
- HLA-DRA (major histocompatibility complex, class II, DR alpha)
- HNF4G (hepatocyte nuclear factor 4 gamma)
- LAMA3 (laminin subunit alpha 3)
- LINC01565 (long independently transcribed non-coding RNA 1565)
- LPGAT1 (lysophosphatidylglycerol acyltransferase 1)
- NIPSNAP1 (nipsnap homolog 1)
- NOSIP (nitric oxide synthase interacting protein)
- PSMD9 (proteasome 26S subunit, non-ATPase 9)
- QTGAL (queuosine-tRNA galactosyltransferase)
- RGS10 (regulator of G protein signaling 10)
- RPS6KA1 (ribosomal protein S6 kinase A1)
- RUVBL1 (RuvB like AAA ATPase 1)
- SESN1 (sestrin 1)
- SH3BP5 (SH3 domain binding protein 5)
- SMNDC1 (survival motor neuron domain containing 1)
- TMEM230 (transmembrane protein 230)
- TSPAN3 (tetraspanin 3)
